Organism: Homo sapiens
Source: Enrichr library RNAseq Automatic GEO Signatures Human
Set type: genes differentially expressed between conditions of a GEO RNA-seq study

Up-regulated or higher (250):
CD244, CDCA7, SOSTDC1, P2RX1, PER3, C1QC, CPA3, CD48, ZNF831, CYP4A11, CD207, CCSER1, H3C2, SEMA4D, WDFY4, LIN54, YBX2, MRC1, ATAD5, GPRIN3, MS4A7, HNRNPA3, GAN, RP11-287D1.3, WNT3A,
FXYD6, HAVCR2, MYO1A, TBC1D10C, ATP2A3, LRRC70, DKK4, CD300A, FANCA, SPARCL1, KIF11, NCKAP1L, RTN1, CXCR4, HLF, H1-5, KIFC1, SEMG2, RASSF5, RNASET2, FANCI, MPEG1, CKMT1B, ITGAX, CPVL,
SLIT2, GAPT, ARHGAP4, COL6A6, ITGA9, FOLR2, CD5, ABI3, RRN3P2, IQGAP3, PTPRO, FPR3, PHOSPHO1, SUCNR1, SNRNP200, SASH3, H3C8, UGT8, TUBGCP3, IL10RA, MUCL3, PLA2G2F, PCBP2, CD2, H3C12,
ADAMDEC1, CACNA1E, HSPA7, TMPRSS11A, NCAPG2, PDZD2, NUF2, MAL, S100A5, CCNE2, BTK, CD7, MTCO2P11, NSD2, KLRB1, AOAH, MARCHF1, UGT2B28, DOCK2, HELLS, HNRNPD, ARHGAP30, CX3CR1, CAMKK1, CTDSPL2,
PARVG, LY86, CD8A, KIF21B, DENND1B, GIMAP4, EEPD1, QTRT1P1, FGF9, KIF5C, C5orf58, UBE2K, UCHL5, GIMAP8, MSR1, SNX20, MERTK, DLG2, EDA, SLAMF1, FCER1G, CD53, IRF8, RCSD1, APOC1,
LAIR1, NTRK2, STXBP6, KIF15, CD3E, NEXMIF, PCGF5, ACSS3, FCGR3A, MYO1G, FCGR2C, H2AC14, RPSAP72, TFCP2L1, RP11-756A22.7, PIK3R6, SH2D3C, CYP3A5, CCDC152, RAPH1, STATH, YES1P1, CD80, ADGRE4P, GLDN,
MS4A6A, TRPM2, HRH2, MT-ND1, PPTC7, ZNF705EP, CD93, GLT1D1, C1QB, RRM2, RUFY4, RPL3P12, IKZF1, AIF1, ADARB2, STRCP1, MBTPS2, KNL1, CD8B, THEMIS, MROH7, PPP1R1B, GIMAP5, IGHA1, RASAL3,
PIK3R5, ZNF326, WDR76, LCP2, KCNJ18, H3C3, SPI1, H1-1, ITPR1, KCNG3, MT3, CD247, SPRR3, MALL, GUCA1B, GGTA1P, EZH2, CCL24, GRAP2, GINS2, PTPRT, FCER1A, PIK3CB, ABO, SLCO2B1,
CD1E, TSLIG3B, PALD1, CLEC5A, OGFRL1, FERMT3, APOBEC2, ATP7B, KRAS, DOK2, PABIR2, CCR1, VWF, KIT, OVGP1, ST8SIA4, AC018755.18, A2M, RMI1, HSD11B2, STAB1, MS4A1, ARHGAP9, SIGLEC1, TBC1D15,
KHDC1L, ZAP70, GPAT3, FGR, CCR5, MYBL2, JAML, IL2RB, C1QA, KCNAB1, NAIP, PBK, CCDC196, CYTH4, ADGRG5, MTND4P26, IGF1, MKI67, MS4A4A, CCR6, HSD17B3, SIGLEC5, TYROBP, FOXP3, GIMAP6

Down-regulated or lower (250):
AAAS, AARS1, ACAA2, ACADVL, ACTN1, ADAM23, ADAM9, AGRN, ALDH1A3, AMIGO2, ANKRD1, ANXA8, ANXA8L1, APP, AREG, ARMCX2, ARMCX3, ARMCX6, ARPC1B, ARSI, ASCC3, ATF3, ATP10D, BMP4, C22orf23,
CCN1, CCND1, CCND2, CCNG1, CD109, CDC42EP3, CDH10, CDH3, CDK6, CDKN1A, CDKN2A, CDKN2B, CDR2, CHPF, CMTM3, CNTN3, COL16A1, COL17A1, COL4A1, COL4A2, COL7A1, COMT, CRABP2, CRELD1, CSF1,
CSRNP2, CTB-50L17.10, CXCL2, CXCL3, DCBLD2, DEPP1, DHCR7, DKK3, EDN1, EHD2, EIF4A2, ELFN1, ELFN2, ENC1, EPGN, ERRFI1, ESM1, ESYT1, EXT2, EXTL3, FADS2, FADS3, FAM171B, FAM234A, FAM3C,
FAM3C2P, FBLN1, FGD6, FGF11, FHDC1, FHOD3, FIGN, FJX1, FLNA, FLRT2, FN1, FNDC3B, FOXL2, GALNT10, GALNT2, GJA1, GLB1, HACD2, HEG1, HES4, HMGA2, HPS5, HSPG2, ICAM5, IER3,
IGF2BP2, IL1A, IL31RA, IP6K2, IPO13, IRF6, IRS1, ITGA3, ITGAV, ITGB3, ITGB4, ITGB6, JUN, KANK4, KIAA0930, KIFBP, KLF10, KLF6, KLHL5, KRT17, KRT17P1, KRT17P2, LAMA3, LAMB2, LAMB3,
LAMC2, LDLR, LGALS3BP, LIF, LMAN2L, LRRN1, LTBP2, LTBP3, MARCKS, MCAM, MCRIP1, MET, MFGE8, MFSD1, MICALL2, MOGS, MRC2, MXD4, MYO1B, NACC2, NCDN, NEDD4L, NETO2, NHLH2, NINJ1,
NRIP1, NT5DC2, NTN4, NXN, OSMR, OSR2, PAPLN, PBXIP1, PCDH7, PCDHA12, PHLDA3, PHLDB1, PIK3R2, PLAU, PLCH2, PLK2, PMEPA1, PNPLA3, PRKCI, PRNP, PRR5L, PTCHD4, PTHLH, RAI14, RARB,
RASD2, RASSF6, RBBP8, RBMS2, RCAN1, RDH11, REXO2, RFX5, RHOBTB3, RND3, RPS27L, RPS6KA2, S100A2, SCAND3, SCARB1, SCD, SCRN1, SDC3, SDK2, SEC14L2, SERPINA3, SHC1, SHC2, SLC12A4, SLC25A51,
SLC35B2, SLC39A6, SLC75A1, SMO, SNRPN, SNURF, SOX4, SPATS2L, SPOCK1, SRF, STARD4, STK17A, STRA6, SUMF2, SUPT7L, SYNPO, TAX1BP3, TBC1D2, TGFB2, TGFBR2, TGM2, THBS1, THSD1, THSD4, TINAGL1,
TK2, TM7SF3, TMC7, TMEM132A, TMX2P1, TNC, TNFRSF10B, TNFRSF12A, TNS3, TPM1, TPM4, TRAM1, ULBP2, UNG, USP40, VPS18, VTI1B, WASF1, WDR6, WWC3, ZBTB4, ZDHHC16, ZDHHC7, ZMAT3, ZNF561

Set: Strong Air-Liquid Brush Biopsy GSE145096 1
Study: GSE145096
